# CPC013 MCF7 24H-BRD-K04156788-10.0

Organism: Homo sapiens
Source: Enrichr library LINCS L1000 Chem Pert
Set type: genes differentially expressed after treatment with a drug or compound
Resource: https://clue.io/

Up-regulated or higher (26):
ACAA2, KRT84, TCP11L1, GPRASP3, CPD, GNL3L, SNHG20, TBC1D1, SPDL1, ABCC5, CLN8, PAGR1, PLCE1, CCKBR, LAMB4, SIGLEC8, ZNF10, CEP76, OPRM1, DTNA, PRPF18, HAVCR1, CTNNAL1, TDRD3, CLOCK,
NHLRC2

Down-regulated or lower (15):
- RSRP1 (arginine and serine rich protein 1)
- FOXJ3 (forkhead box J3)
- DCPS (decapping enzyme, scavenger)
- ADSS2 (adenylosuccinate synthase 2)
- H2AC11 (H2A clustered histone 11)
- DHRS2 (dehydrogenase/reductase 2)
- APOE (apolipoprotein E)
- GOLGB1 (golgin B1)
- ASGR2 (asialoglycoprotein receptor 2)
- ARL4C (ARF like GTPase 4C)
- CD7 (CD7 molecule)
- BCL7A (BAF chromatin remodeling complex subunit BCL7A)
- HADHB (hydroxyacyl-CoA dehydrogenase trifunctional multienzyme complex subunit beta)
- APOC4 (apolipoprotein C4)
- RRN3 (RNA polymerase I transcription factor RRN3)
